Set: CSNK2A2
Species: Homo sapiens
Database: Enrichr library LINCS L1000 CRISPR KO Consensus Sigs
Set type: genes differentially expressed after knockdown, knockout, mutation or overexpression of the named gene
Resource: https://maayanlab.cloud/sigcom-lincs/#/Download

Up-regulated or higher (247):
SOX4, SFN, TRIM22, BICD1, SERPINE1, TACSTD2, GALNT11, PRR7, TTC39A, KRT6A, NRG1, ZNF395, GSPT2, EPHB2, PLEKHA5, GBP2, UGT2A3, PSAT1, STOM, TM4SF1, IL32, RTN1, NANS, BAG3, PNMA1,
PAWR, SMAD3, AGO2, GADD45B, STK38L, KRT7, DDX42, ZFP36L2, BPHL, RAB4A, ALB, MRPS12, RRAGC, SAT1, CA2, HPCAL1, SOWAHC, HDGFL3, ABCB1, NDRG1, GOLT1B, CKAP4, KRT14, RAB11FIP2, BOP1,
AOC1, TCP11L1, KRT6B, HSPA5, BICD2, OGA, SERPINE2, NRCAM, SUMO3, BEX4, SLC38A1, KRT15, PLXNA2, ARPC1B, PPP2CB, DNMT3B, UPP1, HNRNPC, TGFBI, AXL, TLK2, RAB21, FST, GADD45GIP1, S100A7,
NR2F6, RHOB, NVL, DSTN, HOMER2, TAC1, AK1, LAPTM4A, AK4, GBP1, ODC1, CAST, SLC4A4, CKS2, RRAS2, L1TD1, PPBP, KRT16, GLIPR1, FGL2, PDGFA, GATA6, PSTPIP2, AGPAT5, PRUNE2,
PDZK1, CRABP1, PTP4A1, FASTKD5, NEFH, RNASE6, CHMP4A, KRT5, SFRP4, RHOBTB1, EPS8L2, C1GALT1, YWHAZ, INTS13, MATN2, GATM, RFC5, ABLIM1, FMO5, GATA3, LTBP2, ME3, ACTN1, PEBP1, VTCN1,
MT1E, CEBPG, DPYSL2, PLAC8, FLNB, DDAH1, ZNF22, CLCC1, SLC3A2, IRF1, ZIC1, TUBB2A, ALCAM, BHMT2, THBS1, NRIP3, CDR2L, GPR88, ADAM28, EXT1, INHBA, EPS8L1, BAMBI, CRYAB, SCGB1D2,
TNFRSF11B, BPGM, EIF1AY, STEAP3, GRN, TOX, CLTB, PLBD1, HSPA6, SCGB2A1, ADGRE5, VAMP1, MKRN1, CST6, EIF5B, DNM1L, NEFM, CA12, CD1E, SGCB, LRRC19, CX3CR1, FYB1, LMO4, CADM1,
SH3BGRL3, CEP57, MFAP2, CD9, MEF2A, HSPA1A, ITGB2, ASS1, IRF8, ZBTB10, CORO1C, MSN, KCTD12, GALNT3, FOS, AKR1B10, DUSP7, ERBB2, ANXA3, SOX9, TMEM248, AZIN1, YBX1, POLR3G, TUBA4A,
MX1, HBD, PPM1B, HTRA1, FAM50A, SMAD2, TACC1, SULT1C2, MYCN, NPR3, PSAP, KCNJ16, HMOX1, TUFT1, KDM5D, TBCB, NR1H2, ZNF586, SPR, TIMP2, RHOD, PTTG1IP, PTHLH, RHOC, RPS4Y1,
MAOB, PAK1, ATP6V1B2, YWHAH, SLC27A3, FLRT3, FHOD3, RBP4, DDIT4, SOCS6, L1CAM, WDR13, CHAC1, PMEPA1, SRGN, SLC5A6, PDZD2, ARMCX2, AHNAK2, EVL, ASNS, TRIP6

Down-regulated or lower (245):
ABL1, ACD, ACSL1, ACYP1, ACYP2, ADAMDEC1, ADAT1, ADD3, ADGRF5, AHR, AKAP8, ANKRD10, ANKS1A, AOC3, APIP, APOD, APOLD1, AQP9, ARGLU1, ASCL1, ASPH, ASPN, ATOX1, ATP5F1E, BCHE,
BCL6, BPIFA1, BTBD1, BTBD3, BZW2, C1QTNF3, C3, CASP2, CBFB, CCL18, CCL19, CCL2, CCL21, CCL8, CCR7, CD200, CD55, CD99, CDH5, CEACAM5, CEACAM6, CERK, CFAP20, CFD, CFH,
CHI3L1, CHN1, CHST1, CLDN5, CLPX, CNIH1, CNOT1, CNPY3, CNR1, COL11A1, COL15A1, COL1A1, COL1A2, COL3A1, COL5A2, COL6A2, COL6A3, COMT, COQ9, CP, CPB1, CREM, CSNK2A2, CXCR4, CYBA,
CYP4B1, DCN, DDR2, DHFR, DKK1, DMBT1, DOCK9, EDC4, EDNRA, EGFL6, EGR2, EIF2S3, ELF1, EMCN, EPCAM, EPHA3, ERGIC3, EYA1, F13A1, FABP4, FABP7, FAM107A, FBXO34, FCGR2A, FGF13,
FKBP14, FOXO1, FZD7, GABARAPL2, GAS1, GCH1, GEM, GGA1, GNAS, GNG11, GOLGA8H, GOT2, GPER1, GPNMB, GPX2, GREM1, GSTA4, HOPX, HOXB2, HSBP1, HSD11B1, HSDL2, ID4, IFT52, IGFBP5,
IL13RA2, IL6, IL7R, IRS2, ITIH5, KCNE4, KDR, KLF2, KRT18, LAMA4, LAMC1, LEF1, LGALS3BP, LOX, LRRC17, LYVE1, MAGEA12, MAGEA3, MAGEA6, MAMLD1, MBNL2, MCCC2, MCF2L, MEIS2, MGP,
MID1, MME, MMP19, MOXD1, MS4A4A, MXRA5, MYCBP2, MYO5C, MYOF, NAMPT, NDUFB1, NDUFB3, NDUFB5, NDUFC1, NDUFS1, NFAT5, NID1, NID2, NIT1, NLGN4X, NPY, NRN1, NUTF2, OLFML2B, PCGF2,
PCP4, PDE10A, PDE1A, PDE8A, PDGFD, PDGFRL, PDHX, PDLIM3, PFKFB3, PIGP, PIP, PLA2G2A, PLCB1, PLEKHB1, PLN, PLS3, PLTP, PLVAP, PMP22, PODXL, PPARG, PPP2R5A, PRAME, PRDX2, PTK2,
PTPRM, RARRES1, RGCC, RGS16, ROBO1, RPA3, RPS26, S100A4, SEMA3C, SKP2, SLC12A2, SLC19A2, SLC26A2, SMPDL3A, SORL1, SOX11, SPARCL1, SPRY1, ST3GAL5, STC1, SVEP1, SYNM, TBC1D4, TBX2, TCIM,
TCL1A, TCN1, TDO2, TENT5A, TFF3, TFPI, TGFBR3, TIMM9, TIMP3, TNFAIP6, TRAPPC2L, TSPAN13, TSPAN8, TUBB6, TYMS, UCP2, VPREB3, VSIG4, ZCCHC14, ZDHHC11
